CPC003 HA1E 6H-vorinostat-10.0
Homo sapiens, Enrichr library LINCS L1000 Chem Pert

Set type: genes differentially expressed after treatment with a drug or compound
Resource: https://clue.io/

Up-regulated or higher (164):
ACAA2, ACOT9, ACTL7A, ADCK2, ADCYAP1, AHCYL2, AKAP9, AKR1C3, ALDH7A1, ALDOB, AOX1, APBB2, APEH, APLNR, APLP1, APOE, ARG2, ARHGAP33, ARHGAP35, ASGR2, ASS1, ATP6V0A2, ATRX, ATXN10, AURKA,
B9D1, BEST2, BLTP1, BNIP3, C2CD2L, C6orf120, CAPG, CBX3, CCDC144A, CCNA1, CCND2, CD8B, CDC14B, CDS2, CFH, CHCHD7, CHRDL1, COCH, COL18A1, COPS7B, COPS8, CPNE6, CPOX, CTBP2, CTSS,
CXXC1, CYP1A2, CYP2R1, CYP2U1, DCTN5, DDX27, DDX52, DHRS12, DKC1, DKK3, DMTN, DPF2, DPM2, DRD1, DRP2, DST, DTNB, DUSP1, EDA2R, EIF2D, EIF3A, ELK1, EN1, ENDOU, ENPP1,
ETAA1, ETF1, FBXL6, FKBP3, FRMPD1, FRS2, GABRA6, GADD45A, GNA15, GNAI3, GNAT1, GYG2, HEXIM1, HNRNPH2, HSPG2, HSPH1, HTR3A, IFT81, IGHM, IL12A, IL16, IMPG1, INE1, INHBE, INO80B,
IREB2, ITGA2B, ITGBL1, KCNA2, LAMB4, LAP3, LHCGR, LILRB3, MAP3K4, MCOLN1, MELK, MIF, MLLT11, MTERF3, NCR3, NFIB, NOTCH1, NPEPL1, NPHS1, NPHS2, NPM1, NPTN, NRSN2, NRXN2, NUDCD3,
OPRM1, OSBPL7, PGM1, PKLR, PLPBP, PLS1, POGLUT2, PPT1, PRKCQ, PROS1, PSEN1, PTMA, RAB3GAP2, RASA1, REEP4, RPA1, RREB1, SERPINA6, SLC26A1, SYNRG, TAF9B, TCF12, TCP10L3, TCP11L1, TEDC2,
TGM2, TMEM97, TMT1A, TNS2, VCAM1, WASHC3, WNT7A, WSB2, ZNF132, ZNF586, ZNF821, ZNF83, ZNF862, ZNF91

Down-regulated or lower (112):
- COL6A1 (collagen type VI alpha 1 chain)
- RFX5 (regulatory factor X5)
- RGS2 (regulator of G protein signaling 2)
- ADM (adrenomedullin)
- ABCG1 (ATP binding cassette subfamily G member 1)
- ASAH1 (N-acylsphingosine amidohydrolase 1)
- TSPAN6 (tetraspanin 6)
- RPAP1 (RNA polymerase II associated protein 1)
- CTNND1 (catenin delta 1)
- TCERG1 (transcription elongation regulator 1)
- ATP2A3 (ATPase sarcoplasmic/endoplasmic reticulum Ca2+ transporting 3)
- MAPKAPK2 (MAPK activated protein kinase 2)
- DNM2 (dynamin 2)
- NUS1P3 (NUS1 pseudogene 3)
- GNL3L (G protein nucleolar 3 like)
- EHMT1 (euchromatic histone lysine methyltransferase 1)
- ADCY2 (adenylate cyclase 2)
- TP53BP1 (tumor protein p53 binding protein 1)
- NTRK2 (neurotrophic receptor tyrosine kinase 2)
- ZNF395 (zinc finger protein 395)
- DHX34 (DExH-box helicase 34)
- ASPN (asporin)
- APC2 (APC regulator of Wnt signaling pathway 2)
- ATP5MG (ATP synthase membrane subunit g)
- GNPDA1 (glucosamine-6-phosphate deaminase 1)
- AOX1 (aldehyde oxidase 1)
- HRC (histidine rich calcium binding protein)
- ABCB6 (ATP binding cassette subfamily B member 6 (LAN blood group))
- H2BC8 (H2B clustered histone 8)
- ADAMTS12 (ADAM metallopeptidase with thrombospondin type 1 motif 12)
- RECK (reversion inducing cysteine rich protein with kazal motifs)
- RAD9A (RAD9 checkpoint clamp component A)
- DMAC2L (distal membrane arm assembly component 2 like)
- ALX3 (ALX homeobox 3)
- B3GALT1 (beta-1,3-galactosyltransferase 1)
- CHD7 (chromodomain helicase DNA binding protein 7)
- CISD1 (CDGSH iron sulfur domain 1)
- ASGR1 (asialoglycoprotein receptor 1)
- EIF3M (eukaryotic translation initiation factor 3 subunit M)
- CSPG5 (chondroitin sulfate proteoglycan 5)
- ATP6V1D (ATPase H+ transporting V1 subunit D)
- HAVCR1 (hepatitis A virus cellular receptor 1)
- CBLB (Cbl proto-oncogene B)
- C3 (complement C3)
- ARL3 (ARF like GTPase 3)
- DMP1 (dentin matrix acidic phosphoprotein 1)
- CEP135 (centrosomal protein 135)
- GET1 (guided entry of tail-anchored proteins factor 1)
- CASP3 (caspase 3)
- CHD3 (chromodomain helicase DNA binding protein 3)
- BAHCC1 (BAH domain and coiled-coil containing 1)
- CCL5 (C-C motif chemokine ligand 5)
- NUSAP1 (nucleolar and spindle associated protein 1)
- TMEM109 (transmembrane protein 109)
- HLA-DMA (major histocompatibility complex, class II, DM alpha)
- AASDHPPT (aminoadipate-semialdehyde dehydrogenase-phosphopantetheinyl transferase)
- TUBB6 (tubulin beta 6 class V)
- MNAT1 (MNAT1 component of CDK activating kinase)
- AP1M2 (adaptor related protein complex 1 subunit mu 2)
- DHDDS (dehydrodolichyl diphosphate synthase subunit)
- GGCX (gamma-glutamyl carboxylase)
- BGN (biglycan)
- DDX4 (DEAD-box helicase 4)
- CYFIP2 (cytoplasmic FMR1 interacting protein 2)
- KNG1 (kininogen 1)
- DTNA (dystrobrevin alpha)
- CADM4 (cell adhesion molecule 4)
- ARHGAP25 (Rho GTPase activating protein 25)
- PPP1R17 (protein phosphatase 1 regulatory subunit 17)
- NOC2L (NOC2 like nucleolar associated transcriptional repressor)
- FGA (fibrinogen alpha chain)
- TMCO1 (transmembrane and coiled-coil domains 1)
- GMIP (GEM interacting protein)
- CXCR4 (C-X-C motif chemokine receptor 4)
- RFC2 (replication factor C subunit 2)
- KBTBD2 (kelch repeat and BTB domain containing 2)
- ACTR2 (actin related protein 2)
- PCM1 (pericentriolar material 1)
- FDFT1 (farnesyl-diphosphate farnesyltransferase 1)
- CYTH2 (cytohesin 2)
- GAA (alpha glucosidase)
- NOSIP (nitric oxide synthase interacting protein)
- SH3BP5 (SH3 domain binding protein 5)
- BRD4 (bromodomain containing 4)
- JPT2 (Jupiter microtubule associated homolog 2)
- CTRL (chymotrypsin like)
- EPS8L2 (EPS8 signaling adaptor L2)
- KDELR2 (KDEL endoplasmic reticulum protein retention receptor 2)
- PTPN1 (protein tyrosine phosphatase non-receptor type 1)
- LYRM1 (LYR motif containing 1)
- DOCK6 (dedicator of cytokinesis 6)
- KLF9 (KLF transcription factor 9)
- DAXX (death domain associated protein)
- CROCC (ciliary rootlet coiled-coil, rootletin)
- EIF4A1 (eukaryotic translation initiation factor 4A1)
- BCR (BCR activator of RhoGEF and GTPase)
- PPWD1 (peptidylprolyl isomerase domain and WD repeat containing 1)
- DNAJC6 (DnaJ heat shock protein family (Hsp40) member C6)
- METRN (meteorin, glial cell differentiation regulator)
- JMJD6 (jumonji domain containing 6, arginine demethylase and lysine hydroxylase)
- CDKN1C (cyclin dependent kinase inhibitor 1C)
- FOXI1 (forkhead box I1)
- CAMSAP1 (calmodulin regulated spectrin associated protein 1)
- NPR2 (natriuretic peptide receptor 2)
- CRHR2 (corticotropin releasing hormone receptor 2)
- AP3D1 (adaptor related protein complex 3 subunit delta 1)
- DDX3X (DEAD-box helicase 3 X-linked)
- ARHGAP15 (Rho GTPase activating protein 15)
- GHITM (growth hormone inducible transmembrane protein)
- NALF2 (NALCN channel auxiliary factor 2)
- RAC2 (Rac family small GTPase 2)
- L1CAM (L1 cell adhesion molecule)
